MCF7 ZM 447439 10NM 24H
Homo sapiens, Enrichr library Sciplex Drug Perturbation Signatures 2025

Set type: genes differentially expressed after treatment with a drug or compound
Resource: https://jaspar.elixir.no/

Up-regulated or higher (500):
ABHD12, ABHD2, ABHD3, ACER2, ACSF2, ACTN4, ADAMTS19, ADAR, ADCY1, ADNP, ADRM1, AFTPH, AGR2, AK3, AKAP8L, ALCAM, ANKRD13D, ANKS1A, ANXA7, AP1AR, APOD, ARF1, ARF4, ARFGEF2, ARHGAP42,
ARHGEF12, ARID2, ARPC2, ARPP19, ATF7IP, ATL3, ATP1B1, ATP2A3, ATP5F1A, ATP6V0B, ATP6V1F, ATRNL1, ATRX, ATXN1, B4GALT1, BARD1, BASP1, BAZ1A, BCAP29, BIRC5, BLVRB, BOD1, BRD1, BRWD1, BUD23,
CALCR, CALM1, CALM2, CAPNS1, CASC3, CBX4, CCNI, CCSER1, CCSER2, CD63, CEMIP2, CENPB, CERT1, CHCHD2, CHLSN, CIZ1, CLIC4, CNKSR3, CNOT4, CNPY3, COA1, COG4, COMMD2, COPB2, COX6B1,
COX7C, CRYBG1, CSRP1, CST3, CSTF1, CTBP2, CTSA, CUEDC1, CUL4B, CUTA, CXXC5, CYSTM1, DDAH1, DDB2, DDX10, DDX24, DHCR7, DIAPH1, DMXL2, DNAJC5, DNMBP, DNPEP, DOCK1, DSTN, DTYMK,
DUSP16, DYNC2I2, DYNLRB1, DYRK1A, EEF1A2, EEIG1, EFL1, EGFL7, EIF4ENIF1, ELAPOR1, ELF4, ELOB, ELOF1, ELOVL2, ELP2, EMSY, ENO1, EPG5, EPS15, ERBB4, ERH, ESR1, ETF1, EVL, EXD2,
EZR, FAM133B, FBP1, FBXO42, FERMT2, FMNL2, FNDC10, FOXA1, FRMD5, FTO, FTSJ3, FUT8, GATA3, GIPC1, GLCCI1, GMCL1, GMDS, GNAI2, GNAS, GNGT1, GNS, GPBP1, GPC6, GPRC5A, GPX4,
GREB1L, GRID1, GSK3B, GTF2I, H3C12, HACD2, HECTD1, HIF1A, HIP1, HMCN1, HSPA1A, HSPA8, HSPA9, IDH2, IDH3G, IFI27, IFI6, IFIH1, IFT122, IGFBP5, ILF3, INTS13, IP6K2, IPO9, IRS1,
IRS2, ISG15, ITPRID2, JADE3, JAK2, KARS1, KIAA1328, KIAA1958, KIF2C, KLF3, KLHL22, KMT2A, KMT2C, KRT18, KRT19, KRT8, KRTAP11-1, LAMTOR1, LARGE1, LARP1, LARP4B, LASP1, LGALS3BP, LITAF, LMBR1,
LMNA, LNPK, LNX1, LOC112694756, LONRF2, LSG1, LSM14A, LUC7L3, LYPD6B, MACROD2, MALRD1, MAN1B1, MAP2K5, MAP4K3, MAPK14, MAPK1IP1L, MARK2, MAST4, MAZ, MB21D2, MBNL1, MCFD2, MDM2, MDN1, MEA1,
MED13, MICU2, MIDEAS, MLPH, MORF4L2, MRPS18B, MSH3, MSI2, MUC16, MYL12B, MYL6, MYO1B, MYO1E, NAA25, NCKAP5, NDUFAB1, NDUFS5, NECTIN2, NICOL1, NIPBL, NONO, NR2F2, NR4A1, NR4A3, NRF1,
NRG3, NRIP1, NSA2, NSD3, NUFIP2, OS9, OSGIN2, P4HB, PACS1, PANK3, PARD6B, PARP14, PATJ, PAWR, PCDH7, PCNT, PCSK2, PCYOX1, PDCD6IP, PDCD7, PDE8A, PDIA6, PDPR, PEDS1, PFKP,
PGCKA1, PGR, PHKB, PHYKPL, PIK3C2A, PITPNA, PITPNC1, PITRM1, PJA2, PKM, PKN2, PLEKHA7, PLIN4, PLK2, PLXDC2, POLK, POLR2A, POLR2J, POLR2J3, PPDPF, PPIP5K2, PPP1CA, PPP1R13B, PPP1R2, PPP2R1A,
PRC1, PRKAG2, PRKCA, PRMT1, PRPF40A, PRPSAP1, PRR14L, PRUNE1, PRXL2A, PSMA3, PSMA5, PSMB1, PSMB4, PSMB5, PSMD6, PSMD7, PSME1, PTPRG, PTPRJ, RAB10, RAB11FIP1, RAB8A, RABEP1, RACK1, RAD9A,
RALGAPA1, RARA, RARS2, RASGEF1B, RB1, RBBP5, RBFOX2, RBM26, RDX, REPS2, REV3L, RHOA, RHOBTB3, RMND1, RNF115, RNF149, RNF216, RNF24, RPF2, RPL19, RPL31, RPL37, RPLP0, RPS18, RPS19,
RTF2, RTN3, RUNX1, SACK1B, SAP130, SCAMP2, SCFD1, SCRN1, SCUBE2, SDC4, SEC13, SEC16A, SEC31A, SECISBP2, SELENOI, SENP5, SERINC3, SETBP1, SETD2, SFTPA2, SFXN2, SGSM2, SH3BP5, SH3RF1, SIVA1,
SLC12A2, SLC13A3, SLC16A6, SLC24A3, SLC25A1, SLC25A25, SLC25A29, SLC25A30, SLC26A2, SLC2A1, SLC2A4RG, SLC38A1, SLC38A2, SLC39A10, SLC7A6, SMAD3, SMYD3, SMYD4, SNAP29, SNRPB, SOS1, SP100, SP3, SPATS2, SPG11,
SPG21, SPRED2, SPTBN1, SPTSSB, SRPK2, SRSF10, SRSF4, SSBP2, SSBP3, STARD13, STAT1, STC2, STIL, STK10, STRN3, STX12, STXBP5, SULF2, SUPT20H, SURF1, SUSD6, SYT10, SYTL2, TAOK3, TASOR,
TASOR2, TBC1D15, TBC1D5, TBC1D9, TBC1D9B, TBL1XR1, TBX2, TET2, TGFA, THEM6, THOC2, TM7SF2, TMED4, TMED8, TMEM179B, TMEM248, TMEM64, TMTC2, TMTC3, TMX1, TPBG, TPM1, TPM4, TRIM24, TRIM33,
TRIM37, TRPM4, TRPM7, TSC22D2, TSPAN13, TSTD1, TTBK2, TTC6, TUBA1B, TUBB4B, TUBGCP2, TXLNA, TXNRD1, U2SURP, UBAP1, UBE2B, UBE2K, UBE3D, UBE4B, UBL4A, UBN1, UBP1, UBR3, UGDH, ULK2,
USP32, USP7, USP9X, VIPAS39, VMP1, VPS72, VPS9D1, VSIG10, WDR20, WDR44, WDR62, XBP1, YDJC, YWHAB, YWHAZ, YY1, ZC3H4, ZFHX3, ZFR, ZFYVE16, ZMYM4, ZNF148, ZNF217, ZNF496, ZNRF2

Down-regulated or lower (498):
BID, ARMC9, MYO6, BMERB1, COL4A5, EP400, ZNF33A, APPBP2, HIBADH, AFF1, ORC3, MARCHF6, GCFC2, SAPCD2, CHD8, ASH1L, TATDN1, BCAS3, KIF1B, HDAC8, TRIM16, ARID3A, ARHGAP35, DCLK1, RTN4,
RPL7L1, BOD1L1, RCOR1, RALGAPA2, HUWE1, ENSA, ABL2, TPT1, BTBD9, APBB2, CNOT2, GREB1, GFOD2, EPS15L1, TMEM164, BSG, BRIP1, FRYL, KIAA1671, MTSS1, TFF1, KIF23, WWC1, RPL3, ITGAV,
EEF1D, NOL4L, NOP58, MARK3, GOLPH3, FMN1, IGF1R, IQCE, CHD7, PAN3, RPL8, GLYR1, DCAKD, ITGB6, PIGB, KAT6B, GFRA1, SPIDR, SOX4, DEPTOR, TSEN2, TRAPPC9, RHOD, TCF25, MYOF,
SMARCC1, RAB31, TUBA1C, MYO19, MRTFA, CELF1, PTGES2, ENPEP, PLEC, TOR1AIP2, GPAA1, KDM2A, TOP1, PPP4R1, IWS1, HSPB1, TPD52L1, ANXA2, GLG1, KTN1, EEF2K, ARSG, ZC3HAV1, MCM3, WWP2,
CHD6, KCMF1, RPS2, MARCHF1, PPM1G, MGMT, RSF1, CENPF, TFDP2, CUL5, SEPTIN9, ZRANB3, PTPN11, RBM3, SIPA1L1, FKBP5, RPS29, IQGAP1, SNRPD2, UBB, PLXNA4, SMURF1, PUS7, PRR11, SCAPER,
HDGFL3, RPTOR, PCNX1, COX6C, SKI, CMIP, AK1, HNRNPA1, ICA1, ASXL2, HERC4, AURKA, STT3B, MKI67, RBM8A, BDP1, VPS54, BBX, PLA2G12A, PRKCSH, IDE, NUP88, RANBP17, RSRC1, PTP4A2,
RPS3, TRAPPC8, FOXO1, CDC50A, DSCAM, ANK3, TRIO, MGLL, CCDC88C, UBTF, ACTG1, FBXL18, MLLT10, RNASE12, BCL9L, RAB1A, KLHDC4, RBM6, PHF21A, DENND6A, PPP6R3, GRN, RBMS1, SRGAP1, GPD1L,
MIB1, ARID1A, EPRS1, ERGIC1, TCF12, DBF4, CLDN3, RBBP7, CANX, TPR, PKP4, GAREM1, LRIG1, STOX2, ITFG1, MED13L, DCAF7, STAG2, ABHD11, AGAP1, HIPK2, THSD4, CARM1, SEPTIN6, CUL1,
CHD1, ZCCHC7, CDH15, UBR5, CDYL, LRPPRC, VPS13C, RPS17, AKT1, SPTLC2, METTL2A, ATP2A2, ITGB4, AREG, COL18A1, DDX5, ANKRD11, CLASP1, RPL12, FUCA2, CDC123, RANBP10, PTPN14, ZER1, EEF2,
NSD1, AQR, PSEN1, DDX6, RPL11, TMEM258, ATXN7, PLCB1, NCOA2, PTPRS, SUMF1, OSBPL10, DNAJC22, SEZ6L2, SMIM44, SCD, CEP112, AKAP13, CBFA2T2, EMP2, ZFAND6, ATAD2, AP2M1, SYT1, NSMCE2,
VTI1A, SERPINA2, BRD4, RPL18, METTL15, SKA2, EPB41L1, UBE2R2, VEZT, SYT12, ACAP2, GDNF, LTBP1, USP3, RETREG1, SND1, PIK3CB, CCDC91, UACA, KMT5B, SHANK2, MYO1D, YBX1, EMCN, UBXN2A,
CFDP1, DENND4C, MBTD1, COX8A, PRIM2, EZH2, CUL3, ITCH, MRTO4, RPS8, PREX1, PTK2, CTCF, TMEM120B, ZMIZ1, CADPS2, PLOD2, PI4KB, RPS6KA5, GPATCH8, AKAP10, AMMECR1, PDS5A, LRP8, CRK,
LETM1, EMC8, UBE3A, UBE2Z, RPS6KA3, SMC1A, ARHGEF10L, HSP90B1, TM9SF3, MAP7, MED12L, MED27, ERC2, ANKLE2, PUM1, GRB2, DNAAF9, DAGLB, ESYT2, SIL1, USP6NL, GTF2IRD1, EIF3A, CDC42BPB, KYNU,
EPB41L5, TOP2A, TANC2, BTBD7, SERF2, BMPR1A, RNF130, MLEC, SRRM2, THADA, COBLL1, SLC9A7, TUG1, ZNF407, ANAPC5, APOLD1, ELOVL6, MYCBP2, SF3B1, INSR, THRAP3, TGFB2, NEMF, ECE1, FUS,
DSPP, PPHLN1, HMGCS1, SLMAP, RHOC, MAP4K4, RPS14, CKAP5, R3HDM1, PARP4, ERN1, VKORC1L1, PFKFB3, CYRIB, TBL1X, PRKCH, FXYD3, COPE, MRTFB, SRBD1, CLTC, MAP3K20, PPP6R2, WNK1, SSR1,
TPI1, NPC1, RAB22A, RPL29, GPHN, DEPDC5, NPAS3, PSMD5, NEBL, ENOSF1, CELSR2, MRPL57, CD47, SIN3A, NCOA3, ESRP1, PCED1B, PCCA, PIAS1, ARHGAP17, COIL, DNM1, TAF1D, ASPM, SNX6,
ACBD6, ZNF609, INPP4B, PEBP1, ADAM10, PABPC1, PRICKLE2, TMOD3, PRDM4, CLSTN2, BPTF, ADGRG6, SLC7A2, UVRAG, COPA, XPO7, SET, PLD3, CUX1, GSE1, IQANK1, VAV2, SPIRE1, PXDN, MTDH,
RPS11, MKLN1, EIF3H, RAB2A, N4BP2L2, ZNF518A, CSNK1A1, SIMC1, FIS1, RPS16, ZBTB7A, IMMP2L, LRCH1, SEC11A, MAP2K4, RAD51B, KHDRBS1, BLTP1, CBFA2T3, NHP2, SPECC1, RAB40C, ICE1, PTPRK, ABCC3,
NVL, PPP2R5C, EML2, GNAQ, CTNND2, RAP1B, RPS21, RBM47, WWOX, PPP3CA, CASK, MDM4, TANK, CLTA, RPL7A, KNTC1, RPS6, MAGED2, BRI3BP, ARNT2, SNX29, ASCC3, ZNF586, EIF3E, ROCK1,
DPH6, BMP7, LRP1B, ASAP1, CREM, TOP2B, ATAD2B, GNPDA1, BMPR2, TRIP12, SLC35D2, SOS2, VPS13B, ATG7, SMURF2, ARID4B, SVIL, TRPS1, MTCH2, PUM2, EFNA5, FBXW11, ZNF33B
